Organism: Homo sapiens
Source: Enrichr library LINCS L1000 Chem Pert
Set type: genes differentially expressed after treatment with a drug or compound
Resource: https://clue.io/

Up-regulated or higher (20):
AAK1, ABI2, AFF1, AOX1, AVEN, B9D2, DPF2, HMOX1, IMPG1, KCNH6, KCNMA1, LDLRAP1, NALF2, NPHP4, NRG1, P2RY2, RBCK1, RPAP1, SPICE1, UCP3

Down-regulated or lower (4):
- CDC40 (cell division cycle 40)
- DHRS12 (dehydrogenase/reductase 12)
- DNPH1 (2'-deoxynucleoside 5'-phosphate N-hydrolase 1)
- LRRC15 (leucine rich repeat containing 15)

Set: CPC017 MCF7 24H-mrs 1845-10.0
